# Lead(IV) Acetate-600 mg/kg in Saline-Rat-Spleen-1d

Organism: Rattus norvegicus
Source: Enrichr library DrugMatrix
Set type: genes differentially expressed in rat or human cells and tissues after a compound
Resource: https://ntp.niehs.nih.gov/drugmatrix/

Up-regulated or higher (334):
Trrap Pdia4 Id3 Fth1 Tns1 Ppp2r1b Dek Lcp1 Hck Mmp2 Cox7a2l Creg1 Irf1 Coa5 Mob1a Crebbp Cc2d1b Trim28 Dazap1 Npm1 Trir RGD1561181 Rps15 Map3k12 Arpc1b
Atp5f1c Hipk1 Ywhag Tuba1b Inhbe Ercc3 Il2rg Plac8 Myh9 Nedd4 Ptp4a3 Gadd45a Limd2 Rnf114 Csrp1 Rab11b Gpx3 Ostf1 Ly86 Hal Cdc42 Cd36 Dnase1l3 Arhgap45 Dennd4b
Pgls Atp5mc2 Copz1 Ifrd2 Nop53 Gdi2 Map2k5 Psmb9 Gda Prg2 Tmem223 Serp1 Lat Ppp1ca Ncln Prkag1 Orm1 Entrep3 Atp1b3 Cyb561a3 Atp5pb Lrg1 Akr1b1 C1qb Adora1
Myo1g Kmt2b Acp5 Aif1 Copb2 Il16 Dock8 Pttg1ip Rpl6 Canx Tmem176a Cxcl12 Smad5 Rnaset2 Tubb5 Gstt3 Sft2d1 Mgat1 Pfdn1 Hmgb2 Dhrs1 Unc119 Pdia3 Puf60 Lsp1
Pgghg Pnrc2 Fbxl5 S100a9 Slc48a1 Cdipt Cd63 Maf1 Gstp1 Ifit1 Cd53 Sparc Htra1 Cxcl10 Sdhb Cd44 ARD1 Lck Srrm1 Irf5 Pnpla2 Cabin1 Itgb2 Nr1h3 Ngdn
Flna Nherf1 Psmb7 Cotl1 Samm50 Jak3 Sdf2l1 Pgk1 Clu Abtb1 Nptxr Fam111a Hadh Ccr5 Pnp Eif4a1 Srd5a3 Slc7a7 Terf2ip Dpp7 Ctss Tyrobp RT1-DMa Rpl29 Swi5
Tbca Srm Pnrc1 Erp29 Psmc2 Psmb3 Brd2 Cndp1 Isyna1 Lrp1 Sae1 Pycard Degs1 Psme4 Vps29 Khk Rps19 Fermt3 Ap2m1 Tbc1d2b Taldo1 LOC641523 Slpi Tln1 Psme1
Ctsz Gypc Tagln Cybc1 Isy1 Ppp1r18 Atp6v1c1 Bsg Nudt21 Tmcc2 Commd4 Npc2 Psma1 Gpnmb Ep300 Kansl2 Gnb1 Uso1 Tmem14c Furin C1qc LOC366772 Selenow Bloc1s2 Tmbim6
Eif3g Nup153 Stmp1 Hnrnpf Vcam1 Idh3g S100a4 LOC120101643 Rpl10 Fcgr3a Uimc1 Lbr Iah1 Ubqln1 Cnp Bcas2 Ctdsp1 Tnfsf12 Ibsp Fcna Rps10 Plec Atp5mc3 P4hb Rb1
Srsf5 Arap1 Tpm4 Ctsc Prf1 Mfge8 Ubqln4 Cops9 Gtpbp2 Akr1a1 Smim29 Snx3 Zfp410 Niban2 Ltbp4 Dus1l Glmp Nlgn2 Arhgdib Fgl2 Rhog Prdx2 Eif5 Nap1l4 Apoa1
Rpl39 Hspa5 Nedd8 Ctcf Prdx1 Nit1 Syk Desi2 Ezh1 Cuta Psmd13 Hspa8 Rpl12 Lamp1 Rgr Prph Bri3 Wipf1 Smco4 Sar1b Timm13 Ndufs7 Pold4 Slc45a3 Znrf1
Hnrnpa1 Rarres2 Ets1 Coro1b Grn Adgre5 Eva1b Fmnl1 Fbxw11 Apoe Gar1 Slc25a3 Plrg1 Comt Selenop Clic2 Psmb10 Polr2c Chd3 Isca1 Ypel3 Nubp1 Lamtor1 Anapc2 Oxa1l
Clic5 Rack1 Sert1 Psmc4 Fbln5 Mesd Acta2 Dynll1 Snw1 Mrpl17 Hmox1 Ndufb8 Bach1 Srp72 Ppp1cc Itm2c Eif4e2 Bcr Aldh16a1 Pcna Kel Alox15 Slc25a36 Hemgn Cdc25b
Lgals3bp Zeb1 Ldha Csde1 Rpl10a Cpt1a Mbd3 Vim Ucp2

Down-regulated or lower (266):
Abhd8, Abi1, Acaa2, Acd, Adsl, Akap17a, Alpk3, Amfr, Ankrd10, Ankrd13c, Anp32e, Arf4, Arl2bp, Arl8b, Arrb2, Asic3, Atg12, Atp2b1, Atp5f1a, Atp5mf, Atp6ap2, B3GNT1, Baat, Brk1, Brox,
Bzw2, C1h9orf40, C1qbp, Ca2, Capn15, Cblb, Ccl6, Cd2bp2, Cd40, Cd74, Cdc50a, Cdca4, Cdk11bl1, Cdkn2c, Cdv3l1, Ceacam9, Chchd3, Chmp5, Chordc1, Ciao2b, Cib1, Cic, Clta, Cltc, Cnot10,
Commd8, Cops2, Cr1l, Ctla2a, Cul3, Cxxc5, Dapk1, Dhx38, Diaph1, Dnajc9, Dusp7, Dync1i2, Dyrk2, Ece1, Eef1b2, Erap1, Faap24, Fam117a, Fam193b, Fam98c, Fcmr, Fmnl3, Fundc1, Ghdc, Glod5,
Glul, Gmfg, Gpha2, Gsta2, Guk1, Haus4, HIAT1, Hif1a, Hk1, Hmbs, Hmga2, Hmgb1, Hmgn1, Hnrnpk, Hnrnpm, Hrg, Hspe1, Hypk, Ikzf5, Il18, Ip6k1, Irf2bpl, Itpa, Jchain, Jmjd1c,
Kank1, Katnbl1, Kcna2, Kdelr2, Kmt2c, Kmt5a, Krcc1, Lage3, Lamtor2, LOC100910973, LOC120102456, LOC690109, Lsm5, Lyl1, Lypla2, Maf, Man1a1, Marchf6, Marcks, Memo1, Mgat3, Mgp, Mier1, Minpp1, Mki67,
Mmp14, Morc3, Mphosph8, Mrfap1, Mrps5, Msl1, Msl2, Mta2, Mthfd2, Mxd4, Ndufa3, Ndufa5, Nek9, Nipsnap3a, Nme2, Notch2, Nufip1, Otud4, Pabir1, Pacc1, Pan3, Park7, Pcbp1, Pecr, Pgap6,
Pld2, Pon2, Ppp1cb, Prps1, Prr13, Psmb4, Psmd2, Psme2, Ptcd3, Ptpa, Ptpn11, Ptpn6, Pts, Qki, Rab5if, Racgap1, Ran, Ranbp9, Rapsn, Rbbp6, Rbbp7, Rbis, Rbm10, Rbm25, Rbm3,
Rere, RGD1564906, Rita1, Rmi1, Rnase4, Rnpc3, Rnps1, Rpl13a, Rpl23, Rpl35a, Rps11, Rps3a, Rps5, Rps7-ps20, Rps8, Rpsa, Rrp7a, Rsad2, RT1-Da, Rybp, Sars1, Scn4a, Selenof, Serbp1, Serpini2,
Shmt2, Sik1, Skap2, Slc30a9, Slc40a1, Slc7a12, Smap2, Snrnp27, Snrpb, Snrpel1, Snx5, Son, Spon2, Stard7, Stk38, Stmn1, Stt3b, Syvn1, Tacc3, Tacr1, Tada1, Tagln2, Tardbp, Tceal8, Tcf4,
Tcf7, Tcp1, Tfrc, Tgoln2, Tmed9, Tmod1, Tpt1, Trappc13, Trim27, Trim5, Trnt1, Tsc22d4, Tspan3, Tubb4b, Txn1, Uba2, Ube2j2, Ubl3, Uhrf2, Uqcrh, Urod, Usp33, Vamp4, Vdac2, Vdac3,
Vdr, Vegfa, Vps51, Vps72, Wdr1, Wdr13, Xpo1, Xpo7, Ybx3, Zc3h15-ps3, Zfand6, Zfc3h1, Zfp36l1, Zfp36l2, Zfp638, Zfp644
